# Acrolein-20 mg/kg in Water-Rat-Heart-5d

Organism: Rattus norvegicus
Source: Enrichr library DrugMatrix
Set type: genes differentially expressed in rat or human cells and tissues after a compound
Resource: https://ntp.niehs.nih.gov/drugmatrix/

Up-regulated or higher (290):
Abcc1, Acaa2, Acadvl, Acox1, Acta1, Acvrl1, Adamtsl4, Adprhl1, Afg3l2, Aldh16a1, Aldh3a1, Alpk3, Ankmy2, Anp32a, Anp32e, Anxa5, Ap2m1, Apoe, Arfgef1, Arhgap21, Arhgap44, Arhgap8, Arl6ip5, Atp5mc2, Atp5mc3,
Atp5mf, Atp6v1f, Baat, Bag3, Bfar, Bhlhe41, Bri3, Btf3, Bzw2, C17h6orf62-ps1, C1qb, C1qc, Calm3, Camk1, Cbx6, Ccdc28a, Ccdc80, Ccng1, Ccni, Cd36, Cd63, Cep85, Chd4, Chkb, Chst10,
Ciapin1, Cidea, Cipc, Ckm, Clic5, Clk4, Clns1a, Cltc, Clu, Cnppd1, Cotl1, Cox10, Cox6a2, Cpd, Cpeb4, Cpt1a, Cpt1b, Crat, Cs, Csrp3, Ctdsp1, Ctla2a, Ctsf, Dcn, Ddc,
Decr1, Dlc1, Dock9, Dsp, Eef1b2, Egln1, Eif5b-ps1, Ergic1, Etfb, Fam76a, Fcgrt, Fgf1, Fhip2a, Fhl1, Fsaf1, Fth1, Fxr2, Gda, Glod5, Glul, Gpc1, Gpcpd1, Gpihbp1, Gpnmb, Gstp1,
Gyg1, Hadhb, Herpud1, HIAT1, Hip1, Hipk2, Hmga2, Hmgn3, Hprt1, Hspb7, Idh3g, Inhbe, Inpp5a, Ints13, Ip6k1, Irx4, Ivns1abp, Jade1, Jam2, Jup, Kansl2, Kcna2, Kdelr1, Klc1, Klf9,
Kmt2b, Kmt5a, Lamp1, Lgals3, Lix1l, LOC100125365, Lrp1, Lsm14a, Lzts2, Maf1, Man1c1, Map1a, Map3k12, Mat2b, Mbd3, Mfn2, Mgp, Mllt6, Mlycd, Mmp2, Mrps5, Msl1, Msl2, Msrb1, Mtus1,
Myh11, Myh9, Mylk3, Mypn, Nedd4, Nek7, Nfe2l1, Nfkb1, Nisch, Nlgn2, Nnt, Nop53, Npc2, Nploc4, Npm1, Nr0b2, Nr1d2, Nrbp2, Nudt4, Numa1, Oas1k, Obscn, Osbp, Pabir1, Pan3,
Park7, Pbld1, Pccb, Pcmtd2, Pde4dip, Pdk2, Pdk4, Pdp1, Pdpk1, Pecr, Perp, Pfkm, Pgrmc2, Phldb1, Phospho1, Pik3ip1, Pkig, Plxnb1, Pmp22, Pnpla2, Poglut3, Popdc2, Postn, Ppfibp1, Ppp1cb,
Ppp2ca, Ppp3r1, Prodh1, Psmd11, Psmd2, Psmd6, Ptgr2, Ptp4a3, Pttg1ip, Rab11b, Rab11fip5, Rack1, Rai14, Rbbp6, Rbm39, Rere, Retsat, RGD1561181, Rhoa, Rhot1, Rnase4, Rpl10, Rpl10a, Rpl12, Rpl32,
Rpl39, Rps15, Rps17, Rps20, Rps3a, Rps7-ps20, Rps8, Rufy1, S100a4, S100a9, Scn1b, Selenop, Serping1, Sert1, Sesn1, Slain2, Slc12a7, Slc25a30, Slc6a8, Slco2b1, Slu7, Snx33, Son, Sorbs1, Sorbs2,
Sptbn1, Srrm2, Stard7, Stat3, Stmp1, Sult1a1, Sypl1, Tacr1, Tceal9, Tcp11l2, Thbs4, Tjp1, Tln1, Tmed2, Tmed9, Tmem65, Tmt1a, Tns1, Tor1aip1, Tpm1, Tpm2, Tpt1, Trak2, Trim28, Trim72,
Tubb4b, Txnip, Tyrobp, Ube2b, Ubqln4, Urod, Use1, Usp2, Usp5, Vim, Vps11, Vwf, Ybx3, Zfand6, Zfp36l2

Down-regulated or lower (309):
Abra, Acadm, Acads, Acta2, Actr10, Adamts1, Agrn, Aifm1, Akr1b1, Akt1, Alas1, Alas2, Anapc5, Apln, Apoo, Aqp7, Arf4, Arid2, Arl2bp, Armc10, Atf3, Atp5f1a, Atp5f1c, Atp5f1d, Atp5mc1,
Atp5pb, Atp5po, Bckdhb, Bmal1, Bola1, Bola3, Bpnt1, Btbd1, Btg2, C18h18orf32, Cacna2d1, Calm2, Casq1, Cavin3, Ccn2, Cd1d1, Cd48, Cd74, Cdc42, Cdkn1a, Cfap20, Cfl1, Churc1, Cisd1, Cmbl,
Cnn3, Coa5, Col4a1, Col4a5, Col5a1, Col5a3, Col6a1, Col6a3, Cops9, Coq7, Cox14, Cox17, Cox5a, Cox7a2l, Cox7b, Cox8b, Csde1, Cyb5b, Cycs, Depp1, Dlat, Dnajc15, Dnpep, Doc2g, Dusp3,
Dync1li2, Dynll1, Dynlt3, Dyrk2, Ece1, Eef2, Egln3, Eif4e, Eif5, Eln, Fahd2a, Fam162a, Fblim1, Fbxw5, Fh, Fhl2, Fkbp1a, Fmc1, Fos, G0s2, Gadd45gip1, Gbe1, Gfm1, Gja1, Gnb1,
Gpx3, Grpel1, H1f0, Hacd1, Hadh, Hcfc1r1, Hdip1, Hhatl, Hnrnpk, Hopx, Hrc, Hspa5, Hspb3, Hspb6, Hspb8, Hspe1, Htra1, Ibsp, Igfbp5, Immt, Iqsec2, Isg20l1, Kgd4, Klf4, Kmt5c,
Lage3, Lama4, Lamtor2, Ldha, Ldhal1, Ldhb, Lgals1, Lman1, Lmcd1, Lmod2, LOC685548, LOC690109, Loxl2, Lrpprc, Ltap1, Ltbp4, Lynx1, Macrod1, Manf, Marcksl1, Mcee, Mdh1, Mdh2, Med1, Micos10,
Mmp14, Mmp15, Mpc1, Mrpl11, Mrpl16, Mrpl18, Mrpl27, Mrpl28, Mrpl42, Mrpl45, Mrps12, Mrps14, Mrps15, Mrps16, Mrps23, Mrps25, Mrps30, Mrps35, Mrps7, Mrps9, Msmo1, Mtx2, Mxd4, Myadm, Myl3,
Nap1l4, Ndufa3, Ndufa5, Ndufaf3, Ndufaf8, Ndufb10, Ndufb11, Ndufb5, Ndufb7, Ndufb8, Ndufs7, Ndufv2, Nexn, Ngdn, Nid2, Nme2, Nptxr, Nrep, Odc1, Ola1, Osbpl9, Pacsin2, Palm2akap2, Paqr6, Pcsk6,
Pdia3, Pdlim1, Pdlim3, Pdlim4, Pebp1, Penk, Pgam1, Pgap6, Pgk1, Phb2, Phlda1, Pitpnb, Pkdcc, Pla2g5, Plpp3, Plpp7, Pmm2, Pmpca, Podxl, Pole4, Polr2f, Ppa1, Ppp1r14c, Ppp1r3c, Prc1,
Prdx1, Prph, Psma4, Psma5, Psma6, Psmb3, Ptgfrn, Pth2r, Pxmp2, Qki, Raly, Rangrf, Rbm8a, Rgs2, Rmnd5a, Rnf7, Rpl23, Rpl29, Rpl6, Rps11, Rrad, Rrp7a, RT1-Da, Rtl8a, Rtn2,
S100a16, Samm50, Sar1b, Sdcbp, Sdhb, Sdhd, Serbp1, Serpinh1, Sgcb, Sh3bgr, Slc25a4, Slc38a2, Smad5, Smap2, Smim3, Smpd1, Snapin, Snrnp27, Snrpb, Snw1, Snx3, Sod2, Sparc, Spink8, Spop,
Srgn, Srsf11, Ssr2, St3gal6, Stmn1, Sub1, Suclg1, Tagln2, Tceal8, Tfrc, Timm10, Timm17a, Timm21, Timm23, Tle5, Tmcc2, Tmem11, Tmem14c, Tnfrsf12a, Tnni3k, Tpm4, Tppp3, Trap1, Tsc22d1, Tsc22d4,
Tspan3, Ube2j2, Uqcc2, Uqcrc2, Vdac2, Vdac3, Wdr1, Xirp1, Ywhah
